# CPC017 HEPG2 6H-digoxin-10.0

Organism: Homo sapiens
Source: Enrichr library LINCS L1000 Chem Pert
Set type: genes differentially expressed after treatment with a drug or compound
Resource: https://clue.io/

Up-regulated or higher (106):
- FRY (FRY microtubule binding protein)
- CARMIL1 (capping protein regulator and myosin 1 linker 1)
- HAVCR1 (hepatitis A virus cellular receptor 1)
- APOO (apolipoprotein O)
- DCHS2 (dachsous cadherin-related 2)
- PKP3 (plakophilin 3)
- AKR1B1 (aldo-keto reductase family 1 member B)
- DDX28 (DEAD-box helicase 28)
- SLC30A3 (solute carrier family 30 member 3)
- CD163 (CD163 molecule)
- HAX1 (HCLS1 associated protein X-1)
- HBB (hemoglobin subunit beta)
- CNTNAP2 (contactin associated protein 2)
- DCT (dopachrome tautomerase)
- JPT2 (Jupiter microtubule associated homolog 2)
- OGFOD2 (2-oxoglutarate and iron dependent oxygenase domain containing 2)
- ATP11A (ATPase phospholipid transporting 11A)
- MPP3 (MAGUK p55 scaffold protein 3)
- IVNS1ABP (influenza virus NS1A binding protein)
- ZNF512B (zinc finger protein 512B)
- ATP4B (ATPase H+/K+ transporting subunit beta)
- HGD (homogentisate 1,2-dioxygenase)
- PPP2R5C (protein phosphatase 2 regulatory subunit B'gamma)
- VWA7 (von Willebrand factor A domain containing 7)
- C11orf71 (chromosome 11 open reading frame 71)
- PAX8 (paired box 8)
- CFH (complement factor H)
- FCGR2C (Fc gamma receptor IIc (gene/pseudogene))
- PTPN6 (protein tyrosine phosphatase non-receptor type 6)
- CHD8 (chromodomain helicase DNA binding protein 8)
- CYP51A1 (cytochrome P450 family 51 subfamily A member 1)
- CENPE (centromere protein E)
- CYP3A43 (cytochrome P450 family 3 subfamily A member 43)
- CCDC59 (coiled-coil domain containing 59)
- JUN (Jun proto-oncogene, AP-1 transcription factor subunit)
- CSNK2A1 (casein kinase 2 alpha 1)
- ABCD3 (ATP binding cassette subfamily D member 3)
- AMPD1 (adenosine monophosphate deaminase 1)
- AP2S1 (adaptor related protein complex 2 subunit sigma 1)
- APOE (apolipoprotein E)
- TFPI (tissue factor pathway inhibitor)
- IQCH (IQ motif containing H)
- KIF5C (kinesin family member 5C)
- CEP72 (centrosomal protein 72)
- MPIG6B (megakaryocyte and platelet inhibitory receptor G6b)
- ITCH (itchy E3 ubiquitin protein ligase)
- SULT1E1 (sulfotransferase family 1E member 1)
- ELAVL1 (ELAV like RNA binding protein 1)
- ANGPTL2 (angiopoietin like 2)
- PPP1CA (protein phosphatase 1 catalytic subunit alpha)
- KCND3 (potassium voltage-gated channel subfamily D member 3)
- ADCYAP1 (adenylate cyclase activating polypeptide 1)
- GK2 (glycerol kinase 2)
- CGREF1 (cell growth regulator with EF-hand domain 1)
- CYP3A7 (cytochrome P450 family 3 subfamily A member 7)
- REG1CP (regenerating family member 1 gamma, pseudogene)
- CISD1 (CDGSH iron sulfur domain 1)
- POLE2 (DNA polymerase epsilon 2, accessory subunit)
- TSKU (tsukushi, small leucine rich proteoglycan)
- DPM2 (dolichyl-phosphate mannosyltransferase subunit 2, regulatory)
- CPLX2 (complexin 2)
- UTP14A (UTP14A small subunit processome component)
- PPP2R5B (protein phosphatase 2 regulatory subunit B'beta)
- UBQLN2 (ubiquilin 2)
- CEP131 (centrosomal protein 131)
- CMC2 (C-X9-C motif containing 2)
- ATP2B3 (ATPase plasma membrane Ca2+ transporting 3)
- SH3BP5 (SH3 domain binding protein 5)
- PAIP1 (poly(A) binding protein interacting protein 1)
- ADAMTS7 (ADAM metallopeptidase with thrombospondin type 1 motif 7)
- HDAC6 (histone deacetylase 6)
- MYOZ2 (myozenin 2)
- HTR5A (5-hydroxytryptamine receptor 5A)
- SMYD3 (SET and MYND domain containing 3)
- DTNA (dystrobrevin alpha)
- HNRNPA3 (heterogeneous nuclear ribonucleoprotein A3)
- KLHL26 (kelch like family member 26)
- KLK8 (kallikrein related peptidase 8)
- GPC1 (glypican 1)
- MYG1 (MYG1 exonuclease)
- ELAC2 (elaC ribonuclease Z 2)
- ABCA5 (ATP binding cassette subfamily A member 5)
- BABAM2 (BRISC and BRCA1 A complex member 2)
- AASS (aminoadipate-semialdehyde synthase)
- CALU (calumenin)
- CA14 (carbonic anhydrase 14)
- CA4 (carbonic anhydrase 4)
- AP3S2 (adaptor related protein complex 3 subunit sigma 2)
- GTF2E2 (general transcription factor IIE subunit 2)
- HOMER2 (homer scaffold protein 2)
- FOXF1 (forkhead box F1)
- CD44 (CD44 molecule (IN blood group))
- CETN1 (centrin 1)
- NABP1 (nucleic acid binding protein 1)
- ALPK1 (alpha kinase 1)
- TWF2 (twinfilin actin binding protein 2)
- PAN2 (poly(A) specific ribonuclease subunit PAN2)
- DKK3 (dickkopf Wnt signaling pathway inhibitor 3)
- NUP160 (nucleoporin 160)
- FDFT1 (farnesyl-diphosphate farnesyltransferase 1)
- PRCP (prolylcarboxypeptidase)
- BCAR3 (BCAR3 adaptor protein, NSP family member)
- PLGRKT (plasminogen receptor with a C-terminal lysine)
- DCN (decorin)
- PRKAR1A (protein kinase cAMP-dependent type I regulatory subunit alpha)
- HNRNPAB (heterogeneous nuclear ribonucleoprotein A/B)

Down-regulated or lower (80):
ACAA1, AKR1C1, ALDH9A1, ALDOA, ANKRD2, APBB2, APEH, ARPC2, ATP9A, BCLAF1, BNC2, C14orf93, C2CD2L, C3, CCL18, CD40, CENPC, CHD3, CLEC1B, CNOT3, COL18A1, CORO1A, CTSE, CYP2E1, DCTN3,
DDX19A, DHRS2, DMAC2L, DOCK6, DRD1, ELAVL4, ELP3, EML3, FAM120A, FHL1, GABRR2, GHRHR, GMDS, GNAS, HFE, HLA-DRA, HSPH1, IDH1, IDH2, IFT74, IGHM, IMPG1, KCND3, KXD1, LHX1,
LPGAT1, MELK, METTL4, MNAT1, NOC2L, NPEPL1, OXCT1, PKLR, REEP4, RFC2, RFPL2, RPA1, RPAP1, RREB1, SIKE1, SLC19A4P, SPINK2, SYTL2, TERF2IP, WASHC4, ZNF586, ZNF783, ZNF79, ZNHIT2, ZNHIT6,
ZPBP, ZSCAN12, ZSCAN16, ZYX, ZZEF1
